Organism: Homo sapiens
Source: Enrichr library LINCS L1000 Chem Pert
Set type: genes differentially expressed after treatment with a drug or compound
Resource: https://clue.io/

Up-regulated or higher (113):
JMJD7, IGFBP1, OAT, ATP2B2, UBQLN2, TRAM2, ANO10, ARSD, ABCA6, NPAS1, FNDC3B, PHC1, CDK18, NALF2, EDEM3, CEP57, ATG9A, P4HTM, ENTPD4, LIG3, WNT7A, PPFIBP2, GRIA3, YIPF1, PDE4DIP,
DICER1, ADCY2, ATXN2L, SHTN1, ADAP1, BRD3OS, OLFML2B, CCNC, CREB3L1, NR3C1, AP2S1, DPT, HSPA1L, PPIA, RASGRF1, TMT1A, FBXO24, ACOX1, DNAI2, CRTAP, CYP2A7, ATP2B3, CMAS, RREB1, JUN,
NOP14-AS1, SLC26A1, C11orf71, CCN2, CCHCR1, CBLB, FLT1, DDB2, CALU, OPRM1, SOS2, HLTF, CNPPD1, GABBR2, ZNF451, DLX5, CA3, ITPK1, APMAP, GNAI3, PPP1CA, NR0B2, PRCP, FN1, CPSF7,
NRXN2, AAGAB, ESM1, CHML, EID1, WSB2, MARS1, LSM14A, IGFBP2, KCNJ12, LAMB4, ABCA5, GTF2E2, ALDH1L1, HNRNPA3, TCF12, IL22RA1, SUV39H1, PKLR, NOX4, UBE2C, HEBP1, NR0B1, NPRL3, PDLIM4,
ING1, CARD8, APOE, BNIP3L, ABCE1, PDIA6, NCAPD2, HLF, CASP1, CD4, TDRD3, IFNA2, ATOSB

Down-regulated or lower (129):
CENPE, ABCC6, CAPRIN1, ACTL7B, MYRF, NPM1, ZNF862, HTATSF1, XK, MBNL1, FPR3, PPARG, PAX8, CD6, ABR, AKR1A1, NUP62, AGK, APEH, BMP6, DPF2, ANKRD10, ERAP1, ASGR2, TFDP1,
BNC2, CAMSAP1, PRY, COX7A2, CACNB1, BAHCC1, DMAC2, CRABP1, CHD9, CCNB1, CCR2, ACTG1, QTMAN, DDR2, DAXX, CXCR1, DENR, CAPNS1, ATP2C1, PRDX6, CTNNAL1, ANGPTL2, COL8A1, IL1R1, CYP2D6,
DEGS1, ATP6V0C, KLHL21, HGD, TMCO1, ACAP1, DHRS2, ZNF83, IL1B, CEP131, CDHR1, IL4R, DCLK1, ZMIZ1, CYB561, ALX1, EMP1, ZSCAN12, ABCC8, FAM13A, SEC61A2, NPRL2, PSMA7, GYG2, CUL4A,
MARF1, FBXO5, SKIC2, DUT, MYDGF, FDFT1, RNH1, RAC2, EID1, ADGRG1, CAMKK2, PSMC6, BIRC5, BRF1, TSEN2, ADSL, PWP1, DMP1, CLCC1, APP, CAMK2B, RBPJ, STAT5B, CEP85, APOC1,
ABCB8, LAGE3, AKIRIN2-AS1, CUL4B, MAGEB2, AURKB, ITGB5, ZNF821, RAI14, CREB1, CHRNG, CLPTM1, HNRNPH2, ATG12, CRHR2, PUM2, MTCL1, FMO2, AQP1, CFAP68, DHTKD1, ASB1, EPB41L2, GHITM, AOC4P,
KCNF1, WASHC5, ZNHIT2, CYP3A43

Gene set: CPC016 A549 6H-camptothecin-10.0
